Organism: Homo sapiens
Source: Harmonizome dataset LINCS L1000 CMAP Signatures of Differentially Expressed Genes for Small Molecules
Set type: small molecule perturbation
Association: gene-small molecule associations by differential expression of gene following small molecule perturbation
Measurement: gene expression by L1000 assay

Increased expression (187):
CPM VNN1 BIRC3 FABP4 GPR37 KRT17 DUSP5 SERPINA5 GOLGA8B SGK1 PSAT1 RGCC NBPF10 ASNS MAP7 SLC30A1 IER5 CXCL8 SERPINB5 ANKRD11 IRF6 DDIT3 SCGB2A1 HSPA6 TPD52L1
TUBB2A DCN ADD3 CLDND1 MTSS1 WSB1 CTBP2 CCND2 GPM6B CHAC1 DMTF1 NFKBIA GEM PIK3R1 EIF5 CHST15 TCEAL9 FGFR3 CD24 MXI1 SEPTIN4 TACSTD2 TGFA EMP1 FOSL1
SLC6A8 PLAGL1 EGR2 RAB11FIP1 HLA-DQA1 LITAF EGFR ARHGAP29 RASSF2 CLIC4 F3 PHLDA2 LARP6 CD44 BEX4 TP53BP2 CCN1 ANXA3 HERPUD1 CALB1 BTG1 ATF3 LAMB3 PCK2 NT5E
DSG3 DST HOXB2 KCNK1 UBE2B CA2 CSTA ADM FAS DUSP1 ARG2 NCK1 NR2F1 PMAIP1 MT1X SLC38A1 RIOK3 FZD6 BTG3 GPATCH8 LGALS1 COL4A5 INPP1 VEGFA ALDOB
GPR87 IFRD1 FHL2 CCNL1 MIR22HG PALLD CCNG2 GRAMD2B CXADR DSC2 IRF9 SOX9 DUSP14 TNFAIP3 EPHA2 CEBPG PLPP3 RGS2 PTP4A1 TANK ETS2 TGIF1 RND3 COL15A1 TRIB1
1060P11.3 GABRP KRT14 KLF4 GOLGA8A ADAM28 IER3 SNAI2 MAP1LC3B CHMP2B NFIL3 KRT6B TIGAR ALB SAT1 LMO4 GABBR1 TNFSF10 SERINC1 TFAP2A SHMT2 PTN EGR3 MT1E CSRP2
CD9 HBEGF CDKN1A GADD45A AREG NEAT1 GJA1 BLNK SLC31A2 RELB CA4 BHLHE41 DDIT4 ANO1 OAT TP63 BTG2 HOXB6 IGF1R PHLDA1 NOTCH1 IFNGR1 SLC7A11 CLCA4 CALML3
KHDC4 KRT6A MAFF DUSP6 RCAN1 NUPR1 LAMP2 HBB SDC4 KRT5 DUSP10 SCGB1D2

Decreased expression (71):
AGR2, AHNAK2, AKAP7, ASPM, ATIC, ATP8A1, AURKA, B3GNT1, BIRC5, BUB1, CCNA2, CCNF, CDC20, CDH2, CDKN3, CENPA, CIT, DAPK1, DDX10, DHCR24, DLGAP5, FADS2, GPI, GPNMB, GPX3,
GRWD1, GTSE1, HJURP, HMMR, HSPD1, ID4, KDELR2, KIF18B, KIF20A, KIF2C, KPNA2, LAMC1, LAMP5, LAPTM4B, LPCAT1, LPL, MAGEA3, MAGEA6, ME1, MKI67, MX2, NME4, PLAC8, PLEKHM1, PLK1,
PRC1, QPRT, RPS4Y1, SCD, SHCBP1, SKP2, SLC19A1, SLC39A8, SLC5A6, SORL1, SRM, STEAP1, TACC3, TPX2, TRIM14, TSPAN13, TSPAN8, UBE2C, UBE2S, UCHL1, VAT1

Set: BRD-M86331534_BJM-ctd2-9_AGS_6.0_h_10.0_um
